Organism: Homo sapiens
Source: Enrichr library LINCS L1000 Chem Pert
Set type: genes differentially expressed after treatment with a drug or compound
Resource: https://clue.io/

Up-regulated or higher (54):
- ADH5 (alcohol dehydrogenase 5 (class III), chi polypeptide)
- AMOT (angiomotin)
- APBA1 (amyloid beta precursor protein binding family A member 1)
- ARIH1 (ariadne RBR E3 ubiquitin protein ligase 1)
- ASRGL1 (asparaginase and isoaspartyl peptidase 1)
- ATF7IP (activating transcription factor 7 interacting protein)
- ATP2B1 (ATPase plasma membrane Ca2+ transporting 1)
- AURKA (aurora kinase A)
- BMP10 (bone morphogenetic protein 10)
- C11orf71 (chromosome 11 open reading frame 71)
- C1orf35 (chromosome 1 open reading frame 35)
- C2CD5 (C2 calcium dependent domain containing 5)
- CAPN10 (calpain 10)
- CCDC181 (coiled-coil domain containing 181)
- CCDC59 (coiled-coil domain containing 59)
- CCL25 (C-C motif chemokine ligand 25)
- CDH3 (cadherin 3)
- CDK10 (cyclin dependent kinase 10)
- CEP72 (centrosomal protein 72)
- CEP76 (centrosomal protein 76)
- CHRNG (cholinergic receptor nicotinic gamma subunit)
- COG2 (component of oligomeric golgi complex 2)
- CPN2 (carboxypeptidase N subunit 2)
- CRHR1 (corticotropin releasing hormone receptor 1)
- CYP2W1 (cytochrome P450 family 2 subfamily W member 1)
- DLEC1 (DLEC1 cilia and flagella associated protein)
- DRD2 (dopamine receptor D2)
- DYNC2LI1 (dynein cytoplasmic 2 light intermediate chain 1)
- ECEL1 (endothelin converting enzyme like 1)
- EPOR (erythropoietin receptor)
- FBXO9 (F-box protein 9)
- GAL (galanin and GMAP prepropeptide)
- GRID2 (glutamate ionotropic receptor delta type subunit 2)
- GULP1 (GULP PTB domain containing engulfment adaptor 1)
- IL13RA1 (interleukin 13 receptor subunit alpha 1)
- IL22RA1 (interleukin 22 receptor subunit alpha 1)
- ITGA7 (integrin subunit alpha 7)
- JUN (Jun proto-oncogene, AP-1 transcription factor subunit)
- L1CAM (L1 cell adhesion molecule)
- LMO4 (LIM domain only 4)
- MAIP1 (matrix AAA peptidase interacting protein 1)
- MIR9-1HG (MIR9-1 host gene)
- NAV2 (neuron navigator 2)
- NOP14-AS1 (NOP14 antisense RNA 1)
- NQO2 (N-ribosyldihydronicotinamide:quinone dehydrogenase 2)
- NR3C1 (nuclear receptor subfamily 3 group C member 1)
- PGM1 (phosphoglucomutase 1)
- PRCP (prolylcarboxypeptidase)
- RPP38 (ribonuclease P/MRP subunit p38)
- SHTN1 (shootin 1)
- SLC5A6 (solute carrier family 5 member 6)
- SNCA (synuclein alpha)
- TCERG1 (transcription elongation regulator 1)
- TRIM13 (tripartite motif containing 13)

Down-regulated or lower (39):
ACSL5, ADAM17, ADRA1A, AMDHD2, ANXA11, ASGR1, ATP8B4, BSPRY, CCKBR, CCND3, CD8A, CTSD, DNAI2, DOK5, DRAM1, DUSP7, FCAR, FKBP4, FN1, GCNT3, GLRX, GPAA1, GRTP1, HCG4B, HOXA11,
HSPH1, LHX1, LYRM1, MELK, MLEC, MYLK, NR3C1, NR4A2, NREP, PAGR1, STAMBP, STAT3, TUBB6, VCL

Set: CPC009 A549 6H-BRD-K74690444-10.0
